SLC35B3
Homo sapiens, CM4AI KOLF21J CRISPRi Gene Perturbation Atlas, Harmonizome

Up-regulated genes (217):
PLEKHG7, LRCOL1, TRH, SPATA31G1, GTF2A1L, MAP4K2, STRC, MAP3K19, GLYATL1B, NPIPB8, SMIM41, GAL3ST2, ABHD12B, PNLIPRP3, VASP, CD68, H4C14, RALB, PSTPIP1, AQP10, CELA3B, AIDA, LGALS4, TNFSF13, IGLL1,
GAPDHS, ZBTB9, IL1RN, BTLA, GNG5B, AASDH, LRTM3, TLX2, ZAR1L, FOXD2, FOXD1, GFM2, ITGA2, TMX3, ANKRD62, PDCD11, ARHGDIB, LY6S, SLA2, CLIC2, OTUD6A, CCNB3, VSTM2B, ARX, RAB41,
LOC122526780, GIPC3, S100G, IGSF5, CMIP, AIFM1, PSMA8, GRAP2, LRRC43, SPAG8, APELA, GJA3, H3C3, GATA1, OTUD7A, FAM9B, ESAM, TYR, TBL1XR1, NDP, LGALS12, CCDC9B, ADH1B, MLXIPL, VWDE,
GZMM, TRPM8, CT55, FCRL4, KCTD9, DNAJC5B, RSPO3, SLC51B, ALDH6A1, MOBP, EVPL, ZBTB24, CCDC116, C18orf54, ERI3, DRP2, TTC21B, ADAMTSL5, TAS2R60, SIGLEC1, VIT, EDDM3B, KLHL3, ATP4A, CCL27,
ATG10, OR52N4, PCDHGA9, C11orf91, CD69, LOC122539214, SCGB3A1, AVP, SIMC1, ANKRD1, GH1, QRFP, CLCNKB, DFFA, DLGAP1, FGFBP1, ARSH, NFATC4, C7orf57, CSTF2T, EPS8, CIB3, LY6K, CHCHD3, CCDC198,
GOLGA8H, DMRTB1, FGFR2, CHRNA1, MISP, SHCBP1L, IL1R2, APBB1IP, SPINT4, KLK12, IFRD2, C8orf48, TNFRSF9, ZC2HC1B, BMP3, CATSPERZ, MAGEA11, PGPEP1, KCNE1, GNA15, PLA1A, SCNN1G, ZFP57, STAR, MS4A6E,
RGS13, CPN2, ADAMDEC1, SFTPB, GSG1, PBRM1, PPIAL4G, GML, EPX, ZAP70, MS4A4A, C17orf107, GPRASP3, TIGD6, CAMK2N1, CBLIF, SPRYD4, CIMIP2B, SERPINA11, DPEP2, NETO2, IGFL3, CRYBB2, EMX2, BTNL3,
CMPK2, MZB1, GALNT5, NYX, RS1, C3AR1, CFAP206, SMYD1, MINAR2, GJB4, MAP3K2, ADRB2, IL5, TTC34, UCN, LOC107986837, EDAR, CLP1, TRIM4, MET, CALCRL, NUTM2D, OR7D2, ICE2, CRYGA,
PRSS33, CCDC187, HSD3B2, CAPN14, MSANTD5, CDKN2B, ASIC3, SAMD7, CADM3, MYBPC1, CNTN6, KLK5, PRL, MYOM2, EFHD2, NAPEPLD, RGS4
